Decreased drug resistance in LNCaP, Olaparib 5.0 µM
Homo sapiens, BioGRID ORCS

KO of the hit gene results in increased sensitivity to Olaparib

Cells: LNCaP (Prostate Cancer Cell Line)
Setup: Drug Exposure, 28 Days, Olaparib 5.0 µM
Phenotype: response to chemicals
Library: Liu Human CRISPR Knockout Library (CRISPRn H1 H2, H1/H2) (CRISPRn, knockout, Cas9)
Format: Pool, negative selection
Genes scored: 216
Analysis: MaGeckFlute
Study: Tsujino T (2023), PMID 36650183

Hits (216):
WDR76, FANCL, SMC3, FANCF, TONSL, NAMPT, FANCI, ESPL1, NRDE2, CCNK, RAD54L, CHD1L, RNASEH2A, RFC1, BCL2L1, FANCM, CDK12, BAZ1B, RPRD1B, HELLS, FANCE, POLB, PRPF8, ITPA, RNASEH2B,
RNF4, MIB1, WDHD1, RFC3, DDX42, PEX10, UBE2M, SIVA1, QARS1, SMU1, RPRD2, ANLN, POLA1, WAC, UNC45A, SMARCAL1, GIGYF2, FOXA1, NCBP1, PLRG1, PPM1G, KIF14, CNOT9, CREB1, EME1,
EGLN1, DDX3Y, MCM9, ATM, KPTN, CHMP4A, DTYMK, FANCG, PSMB1, NAGLU, ROCK1, PTPN13, RAD51B, MCM3AP, KIF15, DSCC1, IQGAP3, GEN1, PRPF31, CDK10, DNA2, DTL, TUT7, ZNF782, HNRNPL,
CFAP44, MDC1, PDIA4, WRN, SLC71A1, SMC5, ESCO1, CCDC88A, MAPK8IP3, MCM4, MUS81, DIS3L2, NRIP2, ZNF479, SRL, OPTN, THAP11, DDX11, KLHDC3, SWSAP1, SAP18, POLR1A, AP1G2, IGSF1, UBE2N,
XRCC1, HMMR, LIN37, TNNC1, ING3, STUB1, MCM6, GTF2A2, USP8, RFXAP, SNAPC3, PSPH, SPINK5, PRPF3, MMS22L, SLC25A37, KRT80, ZMYM4, ASTE1, VTI1B, RAD18, BTG3, FANCA, PPP2R5C, INTS13,
TCF3, KYNU, PIK3C2B, SNF8, RWDD3, HDAC3, QRICH1, ZNF589, NCOR2, RNF168, NBPF10, THOC1, PRIM2, CLCN6, CSNK2B, RBMXL1, ALG11, NAA50, RAB2A, ZNF721, DET1, DDX24, HELZ, PNMA3, DAP3,
NR2C2, TOX4, LCMT1, DMGDH, CDK8, RBM11, GSTM5, DENR, DHRS7B, NIPBL, NMI, DENND4B, FASTKD5, AK6, SVOP, NUDCD2, ZNF251, CTSK, SLX4, POLR2B, GAPVD1, UBE2K, POLI, TTC21A, SRRT,
LAPTM4A, TAF5, FEN1, CYP27C1, VHLL, SAXO6, ATP6V1C1, LIN9, ZNF57, NAA25, NFXL1, JMJD4, RFC5, CHD7, PCIF1, ATP6V1H, ADCY10, ZSWIM7, GNL3, ARHGAP26, MYO3B, GSPT1, PRAG1, ARHGAP17, LIG1,
CLDN6, MEX3A, BARD1, COP1, RBM48, CIP2A, SAFB, NOM1, PDS5B, RPL22L1, KIF4B, AVL9, FNDC8, RAD21, IGFLR1, CAPG
